# Salmon Module Eigengene Expression Profile Across Striatal Astrocytes Of R6/2 And Q175 Mice PMID31619545

Organism: Homo sapiens
Source: Enrichr library HDSigDB Human 2021
Set type: gene signatures collected for Huntington's disease research
Resource: https://www.hdinhd.org/

Genes (349):
AAMP, ABCB4, ABHD14B, ACKR3, ACOT1, ACOT2, ACP2, ACRBP, ACY3, AFMID, AGBL4, AGK, AHSA1, AHSA2P, AKT1S1, ALAD, ALYREF, ARHGAP29, ARHGAP36, ARHGEF37, ARL6IP4, ARMCX6, ATP10D, ATP5F1D, ATP5MC2,
B3GALT4, B3GNT4, BBS1, BMI1, BRCA1, BYSL, BZW2, CAAP1, CALCRL, CAPN6, CBR1, CBX8, CC2D1A, CCDC32, CCDC71L, CCDC77, CCER2, CCNDBP1, CDC23, CDC45, CDC6, CDCA2, CDCA7L, CDK5RAP1, CDKN1C,
CENPN, CENPU, CEP57, CEP89, CKS1B, CLEC2L, CNPY4, COG6, COL4A3, COMMD3-BMI1, COQ5, COX18, CRB1, CSGALNACT2, CTF1, CTNNBL1, CTPS2, CUL4A, CUL7, DBNDD1, DCLRE1C, DCT, DDX23, DELE1, DGCR8,
DHRS11, DHX16, DIS3, DIS3L, DLL3, DOLPP1, DPP3, DTX1, EBF1, EBF3, EFNB1, EID2B, EIF2AK4, EME2, EPM2A, ERGIC3, FAM76B, FAU, FBXL3, FBXL5, FBXO22, FKBP14, FKBP1B, FLII, FTSJ1,
FXN, FZD9, GAPDH, GDAP1L1, GGACT, GIPC1, GLI1, GLS, GMDS, GOLPH3L, GON4L, GP2, GPR161, GPR179, GPR45, GRAMD4, GREB1L, GTPBP8, GUCY2F, H1-5, H2AC4, H2AC8, H2BC13, H2BC5, HARS1,
HCRTR2, HDAC6, HDHD3, HEXIM2, HHIPL1, HM13, HNMT, HNRNPF, HOMEZ, HSD17B8, IARS2, INHA, IRX5, ISCU, ISL1, ISOC1, KCNK15, KDELR1, KDELR2, KIFBP, KLC4, KLHL14, KPNA6, L3MBTL3, LANCL2,
LIG1, LIPT2, LMNB1, LONP1, LRSAM1, LYSMD4, MACROH2A1, MACROH2A2, MAIP1, MAN2A2, MAPDA, MARCHF7, MARCKS, MASTL, MATN1, MBLAC1, MEA1, MEX3D, MGAT4C, MGRN1, MIS18BP1, MKNK1, MLST8, MOK, MPLKIP,
MRGBP, MRPS22, MRPS27, MSC, MSTO1, MTA2, MTAP, MTFMT, MTMR1, MTRR, N4BP2L1, N4BP2L2, NANOS3, NANS, NCAPG, NCAPH, NCBP3, NDN, NDUFA10, NEU3, NFYA, NIF3L1, NLE1, NMNAT1, NOA1,
NOL9, NPSR1, NTN3, NUDT12, OBI1, OGN, OSBPL9, PABPN1, PATJ, PBK, PCDH19, PCDHB15, PCDHB3, PCSK4, PDE12, PDK1, PELO, PGLS, PGM3, PGP, PHYKPL, PIGX, PIM2, PIPOX, PLA2G4E,
PLA2G5, PLA2G6, PLK4, PMM2, POFUT2, POU4F1, PPP5C, PPP6C, PPP6R3, PRIM1, PRPF4, PRSS36, PRSS50, PSMC3IP, PTGS1, RASA1, RBM14, RBM14-RBM4, RBM4, RBM4B, RCCD1, RELT, RFXAP, RGS13, RGS19,
RHCG, RRM1, RRM2B, RSKR, RTN4IP1, RUSF1, SCG5, SEC61A2, SET, SETSIP, SFMBT2, SIRT1, SIRT4, SLC25A18, SLC25A24, SLC25A36, SLC26A8, SLC30A2, SLC35A3, SLC35H1, SLC38A7, SLC4A7, SMC2, SMIM24, SNRK,
SOD2, SOX3, SPDL1, SRPRB, STAM, STIL, STRIP1, STX12, STX18, SUMO2, TACC3, TARS1, TBC1D23, TCEAL1, TCF24, TCF3, TDRD5, TEPSIN, TEX14, TFCP2, THTPA, TMEM130, TMEM177, TMEM230, TMEM237,
TMEM26, TMEM45A, TMPO, TNPO3, TONSL, TPX2, TRIP13, TRMT11, TSC22D2, TSEN2, TSPAN33, TUSC1, U2AF2, UBE2T, UHRF2, UPK1B, USB1, VAX2, VMAC, VPS37B, VPS72, VWA5A, WDR13, WDR20, WDR46,
WDR62, WDR76, WDR82, XPO5, XRCC2, YJU2, YY1AP1, ZCCHC3, ZDHHC16, ZDHHC5, ZFTA, ZIC2, ZKSCAN5, ZNF184, ZNF202, ZNF275, ZNF282, ZNF317, ZNF585A, ZNF585B, ZNF618, ZNF672, ZNF711, ZNF784

Study: PMID:31619545
